Organism: Homo sapiens
Source: Enrichr library RNAseq Automatic GEO Signatures Human
Set type: genes differentially expressed between conditions of a GEO RNA-seq study

Up-regulated or higher (250):
CDK19 NOTCH2NLA GBP4 UNC93B1 C3AR1 RASSF2 MYO5A IL23A VPS37C KITLG FOXO4 SCNN1G DCAF6 H2AX ZNF367 MXD3 PRAG1 SYNGR2 RHEB GNB4 CGN CREBRF MAGEB18 SLC25A6 ITGB1
PTGER4 IZUMO4 SIRPA RP1-130H16.18 DAGLB COX6A1P2 TMEM63B RCN1 LAMC1 EEIG1 CD70 SPSB3 CD276 PIK3IP1 FYCO1 OAS3 GADD45A HMOX1 FAM171A1 ITGA5 GRHL3 MME ZMAT3 SPINT1 TNFRSF10B
TOM1L2 FJX1 CCND2 MT-CO2 CYBRD1 PHLDA3 PCBD1 GRN EI24 FAM117A TNIP2 ZER1 SEMA4B CXCL9 PTPRR DDB2 ANKRD52 APOBEC3H DYRK1B APBB1IP CC2D1A FDXR ID1 KREMEN1 AKT1S1
SERPINB6 MAMDC2 GPCPD1 RIMS3 CXCR4 ITGAV PCYOX1L ARID3B TMEM144 ERLIN2 LRP10 BMF CTSB KIF1C PHLDA1 SDCBP EEF1A1P11 RAB11B ORAI3 FKBP9 GRINA COPS7A KLF2 LAPTM5 S100A11
E2F7 TNFRSF1A SERINC2 TLNRD1 BMP2K MTND4P12 SH3GL1 ADA AC104534.3 ZMYM1 RAPH1 SLC41A3 NRROS FAM234B SMPD1 FAS REPIN1 VCL CXCL10 JUP NBPF14 ARID5A XYLT2 NME1-NME2 ITGB5
IL4I1 MAP4K4 H3P6 TRIP10 PAK4 RTN4RL2 ICAM1 ATP2B4 PHPT1 PLXNB2 MORF4L2 LAPTM4A SFN NECTIN1 PTPN14 AC010970.2 RP4-669L17.8 PRMT2IP RAB3IL1 SKI SGPL1 SPTLC3 KIAA1191 PTTG1IP EPN1
ARVCF MT-CO3 TCN2 SULT1A3 TSKU PLA2G15 ZNFX1 GAS2L3 XPC PON2 RGPD6 FURIN JUND LRRC8A ZBTB7A APP ASXL3 ATG9A H1-10 ULK1 BCL2L1 MICAL2 CD68 MEST MT-ND4
PIGS MMP11 ATP2A3 RP11-632K20.7 PRKCE RAB11FIP1 NCK2 JAKMIP1 CD80 RBFOX2 NSMF INPP5A PNPLA2 SYTL2 ST14 F8A1 PLBD2 CAPRIN2 TNFSF9 PRC1 ADPRH ADAM9 KCTD3 BBC3 PARP9
EDA2R WNT5B KIFC3 SMOX VAMP3 RP11-903H12.5 MAPK6 CYB5R3 TPBG RP5-864K19.6 TP53INP2 DICER1 DAG1 NRP2 SPATA18 CREG1 MINK1 IQGAP3 MAPK3 ANXA1 CCR1 RPS27L HSF4 TLR4 ITPK1
FCGR3B AMPH COL4A4 SLC75A1 MYO7A DRAM1 STARD9 NINJ1 SESN1 SCN9A MTCO3P22 KIAA0319L PVR RASSF4 TSEN34 BAX LAMP3 TPCN1 IGFBP3 ARHGAP6 AC004381.6 ZHX2 CDKN1A LAMP2 DTX3L

Down-regulated or lower (250):
AASDHPPT, ABCC1, ACADSB, ACTR2, ADIPOR2, AGO2, AKIRIN1, ALDH5A1, ALG2, ALKBH8, AMPD1, ANP32A, ARFGAP3, ARHGAP19, ARL2BP, ARL6IP5, ARPC4, ARPC5L, ARPP19, ATF1, ATP6V0A1, ATP6V1E1, ATP6V1G1, BECN1, BLOC1S5-TXNDC5,
BRI3BP, C11orf58, C1QTNF3-AMACR, CACYBP, CAPN7, CASD1, CASP3, CBX5, CCDC110, CCDC144CP, CCDC32, CCNC, CCP110, CDCA7, CDK5RAP1, CHORDC1, CMPK1, COX7C, CREB3L2, CRTC2, CSGALNACT2, CUL2, CUTC, DCK, DDI2,
DENR, DESI2, DGKE, DGKG, DHCR24, DHFR, DKC1, DNAJC7, DPF3, DPM1, DUSP7, EAF1, EBNA1BP2, EDRF1, EIF2AK3, EIF3J, EIF4E, ELOVL4, ENC1, EPRS1, ESF1, ETNK1, ETV5, EXOSC1, FAM107B,
FAM217B, FBXW11, FKBP4, GBF1, GDI2, GFM1, GFPT1, GGA2, GGCT, GNE, GNRHR2P1, GPN3, GPRIN3, GSR, GTF2H2C, GTPBP10, GYG1, H2AZ1, HINT3, HK2, HMGCS1, HSPA13, HSPA4, HSPD1, IFT54,
IGBP1, IKZF3, INAVA, IRF4, KANK1, KBTBD8, KCNMB2, KIAA1549, KLHL5, KRAS, KRCC1, LAX1, LMAN1, LNPK, LSM12, LYAR, MAD2L1, MAK16, MANF, MAP2K1, MBP, MBTPS1, MCC, MCM6, MED28,
MEI1, METTL16, MGAT5, MIER3, MRFAP1, MRPL18, MRPS16, MSANTD3-TMEFF1, MTDH, MTHFD1L, MTMR6, MTR, MZT1, NET1, NETO2, NEU3, NOL6, NPEPPS, NSG2, NUDT11, NUDT21, NUDT4, NUS1, NXPE3, OGFOD1,
OSTC, P2RX5, PDK1, PFKFB2, PGM1, PIAS1, PLEKHA2, PNPO, POC1B-GALNT4, POLR3K, PPARGC1A, PPIG, PPIP5K2, PPM1B, PPM1G, PPP2CA, PPP4R2, PRDM1, PRKAG1, PSAT1, PUS7L, RAB27A, RAB8B, RABL3, RAD17,
RAE1, RALA, RAPGEF2, RBM18, RCAN1, RIDA, RNF121, RNF20, RNF7, RP11-140L24.4, RP5-1022E24.6, RSL24D1, RTN3, RUMY3, SARAF, SCD, SDHC, SEC23IP, SEC24A, SEC62, SEL1L, SEPTIN11, SIDT1, SKP1, SLAIN1,
SLC30A5, SLC39A9, SNRPA1, SNRPD2, SOAT1, SPCS2, SPCS3, SPOP, SQLE, SRP72, SRPK2, SSR3, SUDS3, SULT1A4, SUPT16H, TAF2, TBC1D3I, TERF2IP, TET1, TEX2, TMEM33, TMEM64, TNFRSF17, TOMM70, TPD52L2,
TRAM1, TRIB3, TRMT2B, TRMT6, TSLIG3B, TSPAN13, TVP23B, TXNRD1, UBA5, UBE2E1, UBE2QL1, UNC45A, UNG, USP14, VDAC3, WARS1, WASHC4, XPOT, YARS1, YIPF5, YWHAG, ZCCHC10, ZNF146, ZNF542P, ZNF770

Set: Rala Ralb Independently Ras GSE126794 1
Study: GSE126794
